Organism: Mus musculus
Source: Enrichr library RummaGEO DrugPerturbations 2025
Set type: genes differentially expressed after treatment with a drug or compound
Resource: https://rummageo.com/

Up-regulated or higher (274):
A1cf, Abhd14b, Actg1, Acyp2, Agfg1, Ahcy, Aldh18a1, Aldh4a1, Alg2, Ambp, Ank3, Anks4b, Apc, Arhgef3, Arl3, Arl5a, Atp6v1b2, Atp6v1c1, Atraid, Bco1, Bdnf, Bpnt1, Brd10, Bsg, Btbd3,
Btbd8, Btrc, Camsap2, Cask, Castor2, Ccdc148, Ccng1, Cdh2, Cdh8, Cdhr2, Cep170, Chmp5, Chn1, Clcn3, Col11a2, Colgalt1, Copa, Copg1, Cox6b1, Creb3l2, Crip2, Csk, Ctnna2, Cys1, D5Ertd579e,
Ddc, Deptor, Dnajb6, Dnajc22, Dnajc6, Dpp4, Dram2, Dtx1, Eea1, Egr1, Egr2, Ei24, Eif4e3, Elapor1, Eno2, Enpep, Enpp5, Eps15, Erich4, Esd, Fam107b, Fam114a1, Fam135b, Fbxo10, Fbxo8,
Fbxw11, Fgd4, Fhod3, Fmo1, Fmo2, Fmo4, Fos, Fosb, Frmd3, Frmpd4, Galnt12, Galnt13, Gas2, Gatm, Gclc, Gdap1, Gigyf2, Glud1, Golph3l, Gosr1, Gpr158, Grb7, Gria3, Grk2, Hapln4,
Hgfac, Hnf4a, Homer2, Hpgds, Hprt1, Hunk, Idh1, Impa1, INS, Insig2, Itgb1, Itgb8, Iyd, Junb, Kank1, Kcng4, Kif12, Kif21a, Klb, Klhl2, Klhl7, Klhl9, Lfng, Lgr4, Lin7c,
Lman1, Lman2, Lmo3, Lrrn2, Lypd6, Maff, Man1a2, Map2k1, Map2k6, Map7, Map7d2, Mff, Mgat3, Mia2, Mia3, Mroh7, Mrtfb, Msn, Mtarc2, Mtx2, Mxi1, Myo6, Nbr1, Nckap1, Ncor1,
Ndfip2, Ndrg1, Nefl, Neto1, Nicn1, Arc, Nr4a1, Tec, Nsg1, Nt5c3, Osbpl2, Otc, Oxtr, P4ha3, Papss1, Pbx1, Pcmtd1, Pdcd4, Pdzk1, Pfkfb3, Pi4ka, Pigp, Pip4k2a, Pja2, Pklr,
Plcb1, Plcxd2, Plxdc2, Plxna2, Plxnd1, Polr1d, Ppm1l, Ppme1, Ppp1r13b, Ppp1r3e, Ppp2r2c, Prex2, Prodh2, Prrc2c, Psmd8, Ptch1, Rab5b, Rab9b, Rabepk, Rap1gap2, Rbl2, Rbm47, Resp18, Rnd3, Rnf112,
Rnf14, Zfp36, Rnf145, Rock2, Sbf2, Scn3b, Scn9a, Sdc2, Sdc3, Sec31a, Sema6d, Sesn1, Setd7, Shc2, Slc12a7, Slc25a53, Slc30a9, Slc33a1, Slc39a10, Slc41a2, Slc7a2, Slc7a7, Slc9a9, Smarca1, Smim24,
Sntb2, Snx16, Sod1, Sod2, Spg21, Sptan1, Sstr1, St6gal2, Sulf2, Svop, Synpo, Tceal3, Tex2, Tgfbr3, Thoc5, Timm8b, Tm9sf4, Tmem132b, Tmem135, Tmem167b, Tmem263, Tnfrsf21, Tnks2, Tpd52, Trh,
Trim37, Tsnax, Ttbk2, Ttc22, Ttc3, Tub, Tvp23a, Txndc5, Txnrd1, Uaca, Ubr3, Ugdh, Ugt3a1, Usp25, Vopp1, Wdr1, Wdsub1, Xbp1, Yeats4, Zbtb7c, Zc2hc1a, Zcchc18, Zfpm1, ZNF7

Down-regulated or lower (289):
Adipoq, Kdm5b, Cpne5, Ch25h, Rnf213, Dspp, P2rx3, Six4, Mknk1, Pitpnm3, Ank, Ece1, Clca1, Rasgrp2, Ush2a, Nin, Pdgfrb, Galnt18, Kcnk9, Myo1e, Entrep2, Adcy1, Glb1l3, Akap12, Pax4,
Ctsz, Senp1, Plk3, Cerk, Cxcl12, Tedc2, Zcchc24, Nmt2, Soat2, Grk3, Kcnh2, Mms22l, Muc19, Synpo2, S1pr4, P2rx7, Plk1, Stox2, Plekhg4, Myh7b, Kcnk5, Ednrb, Ero1b, Mxd3, Vgll1,
Kcnmb2, Zfp711, Lrrk1, Spns2, Rimbp2, Ikzf1, Ascl1, Zfp710, Fam20a, Npy2r, Cldn19, Lrrc1, Ky, Nlrc5, Pmaip1, Pwwp2b, Kitl, Fn1, Popdc1, Tmem63a, Klf17, Slc7a11, Sytl2, Ano4, Rigi,
Igsf11, Pmp22, Rnf114, Insrr, Mamdc2, Grp, Cdsn, Sec31b, Gdnf, Cxcl16, Smc1b, Mycl, Crabp2, Nrip3, Ksr1, Cox6a2, Galns, Sall4, Nfib, H1f5, Ppp1r16b, Saxo6, Itpkb, Rgr, Actn2,
Fer1l6, Lrrc17, Rimkla, Atp13a5, Slc38a1, Pbrm1, Lrrn4cl, Igf2, Pgcka1, Esrp2, Pou4f1, Mcoln2, Ccn1, Cracdl, Dlx2, Col2a1, Dlgap1, Hbegf, Tspan11, Zbtb47, Ngfr, Fetub, Efemp2, Slc44a3, Necap2,
Zfp217, Gpr50, Hyal4, Rfc5, Mmp11, Areg, Rnf130, Dab2ip, Ppm1e, Slc1a2, Trim66, Dcdc2a, Lpin3, Plk2, Obscn, Cnksr2, Barx2, Liat1, Pex5l, Ptch2, Cd63, Adcy7, Mmp15, Slco4a1, Dnase1l1,
Grid2ip, Gpc4, Crispld2, Ptx4, Tenm4, Six3, Pdhx, Gart, Rtp4, Lifr, Lrrc32, Rnf144b, Pax2, Acacb, Rasgef1c, Ttn, Cdc20, Dusp5, Cdk19, Galr1, Nrk, Txnip, Cxcr4, Ephb2, Impa2,
Rbl1, Pimreg, Cpm, Dlg3, Dffb, Cdh6, Rtkn2, Otof, Vipr2, Terb1, Shroom1, Parp8, Myh15, Csrnp2, Ube2z, Dhrs2, Dmbx1, Palld, Cxxc4, Niban1, Pappa2, Scube1, FCGR1A, Asap1, B2m,
Kctd8, Blnk, Myh2, Wnt7b, Arhgef2, Fus, Cbln2, Nuak2, Bmp1, Phactr2, Rhod, Mapk12, Baiap2l1, Sirt1, Dgkk, Tbx2, Ppargc1a, Tm6sf1, Rassf2, Col20a1, Col4a1, Ms4a14, Asb4, Trim17, Slc34a2,
Mylip, Sstr5, Zfta, Egfr, Mmel1, Ezr, Prmt8, Syt6, Slc30a2, Irf7, Ankrd22, Ppp1r18, Col13a1, Tigd3, Astn2, Esx1, Ca13, Jam2, Wrap53, Otogl, Abhd15, Myh4, Dnai2, Card10, Chrnb4,
Piezo1, Tap1, Hes1, Robo2, Bpifb6, Hpse, Irf9, Nfya, Zfp185, H1f1, Il1r1, Myh13, Dcc, Sct, Ccn2, Gpr155, Sorl1, Chrd, Anxa6, Rgs3, Kcnip1, Lrp5, Dyrk2, Cplx1, Fyco1,
Brca2, Hhip, Gprc5b, Slc4a5, Sel1l3, H1f8, Phex, Cdh17, Col22a1, Lmo7, Vwc2, Adgrf3, Atp1a3, Dnaja4

Set: GSE131887 1 V 3 DOXYCYCLINE MOUSE
Study: GSE131887
